Immunophenotyping Outcomes Pdx-Derived Tnbc GSE100669 3
Homo sapiens, Enrichr library RNAseq Automatic GEO Signatures Human

Study: GSE100669
Set type: genes differentially expressed between conditions of a GEO RNA-seq study

Up-regulated or higher (250):
GGCT, NEURL1B, NDC1, EMILIN3, ASF1B, FANCI, YEATS4, SPDL1, GPR27, RUMY2, BRCA1, FOXM1, CHST6, TK1, E2F1, CLN6, TUBA1B, PLCH1, PBK, BICC1, DTL, PLP1, CXCR4, SKA3, DBF4,
MYBL2, SMC4, GMNN, KIF23, E2F8, UBE2T, TOP2A, UBE2C, TRIP13, MCM4, CTNNAL1, ORC1, GEN1, RUMY4, BUB1B, RACGAP1, GTSE1, KPNA2, KIF20A, MCM10, SNRPF, RASGRP1, CDC7, CBX5, CENPE,
CENPN, XRCC2, KIF18B, GINS2, NPPC, FEN1, CIT, CENPO, CDK1, LAMA4, SPC25, DNMT1, HJURP, ANLN, IQGAP3, MND1, SPC24, NASP, FXN, LBR, RUMY3, PTTG1, PRC1, FKBP5, CENPM,
ELOVL5, ADAMTS9, MCM3, PCNA, NCAPG2, CCNB1, ADAMTS18, HELLS, ZNF367, FUT8, ANP32E, CENPF, MCM6, BRI3BP, NUCKS1, CCNB2, SHISA3, KIF24, KIF11, MKI67, CSPG5, WDR62, ZWINT, CDC6, CENPK,
PSAT1, TMPO, CDT1, STMN1, CYCS, RFC4, ASPM, CDCA7, HMMR, TPX2, C6orf141, DDIAS, SACK1D, MAD2L1, GNB4, GAL, CRISPLD2, UCHL1, NME1, COLGALT2, H2AZ1, CDCA5, KIF2C, CKAP2L, KIF18A,
PLK1, HSPE1, BRIP1, POGLUT3, DEPDC1, TGFBR3, LMNB1, BIRC5, DNER, TIMELESS, SNRPD1, GJA1, CKAP2, GAS2L3, RRM2, SGO2, NUSAP1, ERCC6L, E2F7, ARHGAP11A, CDC20, SIGMAR1, CTPS1, PIMREG, PLEKHS1,
KIFC1, CKS2, TSPAN13, TYMS, NUDT11, CDCA3, RUMY1, AJAP1, HMGB2, MELK, KIF14, CENPU, TACC3, CEP55, FANCA, DLGAP5, UHRF1, MTFR2, SHCBP1, PRPS1, DEPDC1B, AURKB, GINS4, BLM, CDKN3,
MYC, HPRT1, BLMH, SKA2, ADD2, F5, SOX11, CHAC2, LMNB2, ATAD2, RAD51AP1, KIF4A, THBS2, CDCA8, CDC25A, CRABP1, OIP5, IGFBP2, NUF2, EXO1, SRRD, MFSD2A, NEIL3, GNG2, PPIL1,
CDC45, RAD51, DIAPH3, PKMYT1, TM7SF3, RAN, RP11-226E21.4, NEK2, NDC80, CDKN2C, TCF19, ELOVL2, TROAP, NCAPG, ARMCX2, PRR11, NCAPH, ECT2, HASPIN, COCH, DNMT3B, CCNA2, WDR76, TTF2, BRCA2,
TICRR, HMGB3, POLQ, ITGA9, KNL1, CHEK1, RMI2, MMP16, NLGN4X, AURKA, TTK, PLBD1, GINS1, ODC1, CENPA, ARL6IP1, FBXO5, EZH2, H2AX, IMPA2, SPAG5, CDCA2, KIF15, RAD54L, BUB1

Down-regulated or lower (250):
SCUBE3, NWD1, BCL6, AZGP1, WNT7B, PROM1, ABCC3, KIAA1671, PDGFB, KRT19, TMPRSS11E, MYOF, FN1, RHCG, WNK4, CRABP2, MACC1, CLDN4, SH3RF2, DEPP1, TNS1, PLEKHG1, GJB7, S100A4, EVA1A,
KLK5, AZGP1P1, CD14, LOXL4, INSR, RUNX1, HIPK2, GGT6, TMEM45B, SLIT3, ANGPT1, KRT81, ADIRF, ASS1, CALCOCO1, ELF3, FOXQ1, PPL, TLR1, TNFSF10, PFKP, SLC2A12, MET, PLA2R1, S100A10,
PRSS22, IL1RN, ANXA2, FBXO32, TINAGL1, PKD1L2, GALNT5, IL6R, RNF39, AHNAK2, WIF1, NDRG1, ZNF185, NAALADL2, RBMS2, FMO2, FUT3, DAPP1, INHBA, LY75, C2, ANXA3, GASK1B, TLR2, GNE,
TNFAIP2, KLF4, SUSD6, GSTA1, CD59, KLK6, AQP3, PIM1, GJB4, CITED2, SAT1, GPRC5A, LGALS3, ABLIM3, NCCRP1, LAMC2, ABCA1, SLC2A3, AHNAK, TRIM29, ZFP36L1, THSD4, PDZK1IP1, PLAAT3, TGFB2,
CDKN1A, IGFBP5, MMP7, ALDH1A3, EHD2, ADM, KRT5, KRT17, ROR1, KRT16, ATP2B4, CCN2, RHOU, GLP1R, EGLN3, CYP1B1, CEACAM6, SPNS2, MSLN, CRIM1, ADGRF4, INHBB, PLAUR, ARHGAP27, FREM2,
AP000769.1, SLITRK6, ANGPTL4, KDR, BHLHE40, S100A6, EDN1, ALCAM, L1CAM, MAP2, EPAS1, ADGRF1, SLC13A2, MERTK, KRT6B, CA5B, TMPRSS3, S100A11, C6orf132, FXYD5, H2AC6, C3, FOSL2, PTPRJ, SMIM22,
S100A14, CFB, SAA1, EMP1, OPTN, LTBP1, TGFBI, RNF207, MB, INAVA, AHR, ZG16B, PRDM1, CD82, HOPX, SAMD4A, PRICKLE1, CXCL16, C5orf46, INPP5D, FBN1, PCDHGB1, MAFF, ALS2CL, EDN2,
MUC15, BCL2L1, RASAL2, AREG, ATP6V0A4, EFNB2, MUC16, HS3ST3B1, TSPAN1, FOSL1, IER3, C2orf72, APOD, USP54, CTSS, GABARAPL1, MLPH, EPHA6, KRT14, PTPRU, SLC34A2, MAP3K8, CALCRL, UNC13D, CLDN7,
GLIPR1, PLEKHA6, SACK1E, TNFSF15, EFHC1, LCN2, WIPI1, ITGA3, SULF2, CAVIN1, S100P, RGS2, GLIS3, B4GALNT2, TNFSF13, PLAU, NFKBIZ, RUNX2, A2M, NGEF, CCL28, A2ML1, EPHA4, TMEM139, PRR15L,
LPIN1, EPS8L1, C1orf116, SLC2A1, CRYAB, PTX3, TMEM213, SECTM1, CD109, NTN4, RARRES1, MBNL2, LIPH, PXDC1, ARL4C, KRT15, KIAA0513, RASD2, PMEPA1, KRT80, VEGFA, PRSS12, MISP, SEC16B, CRISP2
